CPC013 HA1E 6H-s1152-10.0
Homo sapiens, Enrichr library LINCS L1000 Chem Pert

Set type: genes differentially expressed after treatment with a drug or compound
Resource: https://clue.io/

Up-regulated or higher (64):
- SNCA (synuclein alpha)
- ALOX5AP (arachidonate 5-lipoxygenase activating protein)
- RFC2 (replication factor C subunit 2)
- ARHGEF18 (Rho/Rac guanine nucleotide exchange factor 18)
- HLF (HLF transcription factor, PAR bZIP family member)
- ADRA2B (adrenoceptor alpha 2B)
- HAVCR1 (hepatitis A virus cellular receptor 1)
- PTPN21 (protein tyrosine phosphatase non-receptor type 21)
- ACTG1 (actin gamma 1)
- PPFIBP2 (PPFIB scaffold protein 2)
- ALG12 (ALG12 alpha-1,6-mannosyltransferase)
- CAPRIN1 (cell cycle associated protein 1)
- RBM15B (RNA binding motif protein 15B)
- LAMP2 (lysosome associated membrane protein 2)
- KAT8 (lysine acetyltransferase 8)
- DTNA (dystrobrevin alpha)
- ITGBL1 (integrin subunit beta like 1)
- PATJ (PATJ crumbs cell polarity complex component)
- MICALL1 (MICAL like 1)
- XK (X-linked Kx blood group antigen, Kell and VPS13A binding protein)
- PPIA (peptidylprolyl isomerase A)
- CPNE3 (copine 3)
- ACTL7A (actin like 7A)
- DPF2 (double PHD fingers 2)
- HTRA1 (HtrA serine peptidase 1)
- SOS2 (SOS Ras/Rho guanine nucleotide exchange factor 2)
- NR4A2 (nuclear receptor subfamily 4 group A member 2)
- WSB1 (WD repeat and SOCS box containing 1)
- IL22RA1 (interleukin 22 receptor subunit alpha 1)
- ZNF783 (zinc finger protein 783)
- PPP1R14B (protein phosphatase 1 regulatory inhibitor subunit 14B)
- MNAT1 (MNAT1 component of CDK activating kinase)
- IFNA14 (interferon alpha 14)
- KCND3 (potassium voltage-gated channel subfamily D member 3)
- PLSCR2 (phospholipid scramblase 2)
- ABI2 (abl interactor 2)
- PRR16 (proline rich 16)
- NRIP3 (nuclear receptor interacting protein 3)
- KCNQ2 (potassium voltage-gated channel subfamily Q member 2)
- ADH5 (alcohol dehydrogenase 5 (class III), chi polypeptide)
- ECD (ecdysoneless cell cycle regulator)
- CEBPZ (CCAAT enhancer binding protein zeta)
- CEP72 (centrosomal protein 72)
- NPRL3 (NPR3 like, GATOR1 complex subunit)
- CTBP2 (C-terminal binding protein 2)
- GABBR2 (gamma-aminobutyric acid type B receptor subunit 2)
- DIMT1 (DIM1 rRNA methyltransferase and ribosome maturation factor)
- GFPT2 (glutamine--fructose-6-phosphate transaminase 2)
- IER3IP1 (immediate early response 3 interacting protein 1)
- PRDM5 (PR/SET domain 5)
- PPP1R12B (protein phosphatase 1 regulatory subunit 12B)
- INO80B (INO80 complex subunit B)
- APBB2 (amyloid beta precursor protein binding family B member 2)
- OR1D2 (olfactory receptor family 1 subfamily D member 2)
- DDX31 (DEAD-box helicase 31)
- SLC29A1 (solute carrier family 29 member 1 (Augustine blood group))
- COCH (cochlin)
- SYNRG (synergin gamma)
- C2CD5 (C2 calcium dependent domain containing 5)
- ASAP2 (ArfGAP with SH3 domain, ankyrin repeat and PH domain 2)
- KRT31 (keratin 31)
- ALDH3A2 (aldehyde dehydrogenase 3 family member A2)
- NRG1 (neuregulin 1)
- ARHGEF3 (Rho guanine nucleotide exchange factor 3)

Down-regulated or lower (54):
- ADM (adrenomedullin)
- AIMP2 (aminoacyl tRNA synthetase complex interacting multifunctional protein 2)
- AK2 (adenylate kinase 2)
- AMZ2 (archaelysin family metallopeptidase 2)
- AP4E1 (adaptor related protein complex 4 subunit epsilon 1)
- APMAP (adipocyte plasma membrane associated protein)
- APOC4 (apolipoprotein C4)
- ARIH1 (ariadne RBR E3 ubiquitin protein ligase 1)
- ASGR2 (asialoglycoprotein receptor 2)
- ATP6V0E1 (ATPase H+ transporting V0 subunit e1)
- BABAM2 (BRISC and BRCA1 A complex member 2)
- BCAT2 (branched chain amino acid transaminase 2)
- C6orf62 (chromosome 6 open reading frame 62)
- CACNB2 (calcium voltage-gated channel auxiliary subunit beta 2)
- CALM1 (calmodulin 1)
- CAPRIN2 (caprin family member 2)
- CCDC25 (coiled-coil domain containing 25)
- CCL19 (C-C motif chemokine ligand 19)
- CDC14B (cell division cycle 14B)
- CEACAM5 (CEA cell adhesion molecule 5)
- CEND1 (cell cycle exit and neuronal differentiation 1)
- CEP135 (centrosomal protein 135)
- CHD3 (chromodomain helicase DNA binding protein 3)
- CHRNA6 (cholinergic receptor nicotinic alpha 6 subunit)
- CINP (cyclin dependent kinase 2 interacting protein)
- CREB3L1 (cAMP responsive element binding protein 3 like 1)
- CREBL2 (cAMP responsive element binding protein like 2)
- CRYZ (crystallin zeta)
- CYP1A1 (cytochrome P450 family 1 subfamily A member 1)
- DSCR4 (Down syndrome critical region 4)
- DSP (desmoplakin)
- DYNC2LI1 (dynein cytoplasmic 2 light intermediate chain 1)
- ELK4 (ETS transcription factor ELK4)
- ENPP1 (ectonucleotide pyrophosphatase/phosphodiesterase 1)
- ESRRA (estrogen related receptor alpha)
- FAM120A (family with sequence similarity 120 member A)
- FHL1 (four and a half LIM domains 1)
- FLT1 (fms related receptor tyrosine kinase 1)
- GBX2 (gastrulation brain homeobox 2)
- GPAA1 (glycosylphosphatidylinositol anchor attachment 1)
- HADHA (hydroxyacyl-CoA dehydrogenase trifunctional multienzyme complex subunit alpha)
- HLA-DRA (major histocompatibility complex, class II, DR alpha)
- HROB (homologous recombination factor with OB-fold)
- HSPH1 (heat shock protein family H (Hsp110) member 1)
- IQGAP1 (IQ motif containing GTPase activating protein 1)
- MAU2 (MAU2 sister chromatid cohesion factor)
- NOL3 (nucleolar protein 3)
- PSMC6 (proteasome 26S subunit, ATPase 6)
- RASGRF1 (Ras protein specific guanine nucleotide releasing factor 1)
- RPN1 (ribophorin I)
- TBP (TATA-box binding protein)
- TIPARP (TCDD inducible poly(ADP-ribose) polymerase)
- TMEM230 (transmembrane protein 230)
- ZNF79 (zinc finger protein 79)
